# rosiglitazone-6192

Organism: Homo sapiens
Source: Harmonizome dataset CMAP Signatures of Differentially Expressed Genes for Small Molecules
Set type: small molecule perturbation
Association: gene-small molecule associations by differential expression of gene following small molecule perturbation
Measurement: gene expression by microarray

Increased expression (100):
ABCC9, ACACB, AIPL1, AMH, APC2, AQP3, ARHGEF12, BCL2L10, C8B, CACNB4, CALD1, CAV2, CCL27, CD36, CD93, CELA2A, CHI3L2, CHRM4, CLCN1, COL1A1, CTNNBIP1, CUZD1, DMTN, EDNRA, ELOVL2,
FBP1, FBXO31, FHL1, FRMPD1, FZD4, GABBR2, GADD45GIP1, GAS6, GATA3, GIPR, GPR75, GUCA1A, HEYL, HPCAL4, HTR3A, HTR7, INKA2, KLHL11, KLHL3, L3MBTL1, LGALS2, LILRA5, LINC00472, LINC01558, LZTS3,
MAP2, MBD2, MECOM, MPZL2, MST1L, MTSS2, NIPAL2, NOS1, NPC1, OCLN, OSBPL10, PAFAH2, PAIP2B, PDC, PLAC1, PPP2R5B, PRAMEF12, PRKCH, PRPF18, PTGDR2, PYHIN1, RASL11B, RHPN1-AS1, SCARF1, SCN10A,
SCNN1A, SH3BP2, SIGLEC1, SLC15A1, SPON1, SPPL2B, STAB1, SYT13, TBX21, TCP10L3, TGM2, THAP9, TIMELESS, TLE1, TM6SF2, TMPRSS5, TMPRSS6, TNKS, TRIM3, TSHR, UPF3A, USP29, ZBTB38, ZDHHC8BP, ZER1

Decreased expression (98):
- GAMT (guanidinoacetate N-methyltransferase)
- EIF5A2 (eukaryotic translation initiation factor 5A2)
- RNF25 (ring finger protein 25)
- AKTIP (AKT interacting protein)
- RFXAP (regulatory factor X associated protein)
- PTPN9 (protein tyrosine phosphatase non-receptor type 9)
- ZNF668 (zinc finger protein 668)
- KIF13B (kinesin family member 13B)
- ZC3H12A (zinc finger CCCH-type containing 12A)
- PCSK7 (proprotein convertase subtilisin/kexin type 7)
- ZNF813 (zinc finger protein 813)
- EPHB6 (EPH receptor B6)
- INF2 (inverted formin 2)
- DZANK1 (double zinc ribbon and ankyrin repeat domains 1)
- ATF7IP2 (activating transcription factor 7 interacting protein 2)
- ZNF222 (zinc finger protein 222)
- QTRT1 (queuine tRNA-ribosyltransferase catalytic subunit 1)
- CILK1 (ciliogenesis associated kinase 1)
- MCRS1 (microspherule protein 1)
- CYP2R1 (cytochrome P450 family 2 subfamily R member 1)
- ERO1B (endoplasmic reticulum oxidoreductase 1 beta)
- POM121 (POM121 transmembrane nucleoporin)
- SLC25A23 (solute carrier family 25 member 23)
- KRT8P12 (keratin 8 pseudogene 12)
- TPST1 (tyrosylprotein sulfotransferase 1)
- IFT46 (intraflagellar transport 46)
- C9orf40 (chromosome 9 open reading frame 40)
- TIMM50 (translocase of inner mitochondrial membrane 50)
- CIAO3 (cytosolic iron-sulfur assembly component 3)
- CTSL (cathepsin L)
- SLC1A3 (solute carrier family 1 member 3)
- TCTN1 (tectonic family member 1)
- RIN2 (Ras and Rab interactor 2)
- PHC1 (polyhomeotic homolog 1)
- RFNG (RFNG O-fucosylpeptide 3-beta-N-acetylglucosaminyltransferase)
- FKBP14 (FKBP prolyl isomerase 14)
- H1-6 (H1.6 linker histone, cluster member)
- CXCR2 (C-X-C motif chemokine receptor 2)
- MDM4 (MDM4 regulator of p53)
- IGFBP4 (insulin like growth factor binding protein 4)
- TTC23 (tetratricopeptide repeat domain 23)
- TRAPPC14 (trafficking protein particle complex subunit 14)
- FBXO22 (F-box protein 22)
- SLC29A3 (solute carrier family 29 member 3)
- NPIPB3 (nuclear pore complex interacting protein family member B3)
- ZNF675 (zinc finger protein 675)
- TBC1D17 (TBC1 domain family member 17)
- OAS3 (2'-5'-oligoadenylate synthetase 3)
- PPP4R3B (protein phosphatase 4 regulatory subunit 3B)
- WWC2 (WW and C2 domain containing 2)
- OCEL1 (occludin/ELL domain containing 1)
- SH2D3C (SH2 domain containing 3C)
- IFNAR1 (interferon alpha and beta receptor subunit 1)
- KLF2 (KLF transcription factor 2)
- LAMB3 (laminin subunit beta 3)
- WDR91 (WD repeat domain 91)
- USB1 (U6 snRNA biogenesis phosphodiesterase 1)
- THAP10 (THAP domain containing 10)
- MPZ (myelin protein zero)
- ARID5A (AT-rich interaction domain 5A)
- AMT (aminomethyltransferase)
- RRAGB (Ras related GTP binding B)
- RPL23AP32 (ribosomal protein L23a pseudogene 32)
- SGMS1 (sphingomyelin synthase 1)
- ZNF76 (zinc finger protein 76)
- THBS4 (thrombospondin 4)
- KIF17 (kinesin family member 17)
- UNC119 (unc-119 lipid binding chaperone)
- KCNMB3 (potassium calcium-activated channel subfamily M regulatory beta subunit 3)
- GLCE (glucuronic acid epimerase)
- UBXN6 (UBX domain protein 6)
- E4F1 (E4F transcription factor 1)
- DGKE (diacylglycerol kinase epsilon)
- MXD3 (MAX dimerization protein 3)
- UPB1 (beta-ureidopropionase 1)
- ALS2CL (ALS2 C-terminal like)
- MRTFB (myocardin related transcription factor B)
- ZNF10 (zinc finger protein 10)
- GSDMD (gasdermin D)
- GAA (alpha glucosidase)
- AP5S1 (adaptor related protein complex 5 subunit sigma 1)
- IGLL3P (immunoglobulin lambda like polypeptide 3, pseudogene)
- LRCH1 (leucine rich repeats and calponin homology domain containing 1)
- MICALL2 (MICAL like 2)
- RAB3A (RAB3A, member RAS oncogene family)
- LMBR1L (limb development membrane protein 1 like)
- LOC100286895 (cell division cycle 27 homolog pseudogene)
- SREK1IP1 (SREK1 interacting protein 1)
- COLQ (collagen like tail subunit of asymmetric acetylcholinesterase)
- IFT81 (intraflagellar transport 81)
- POLM (DNA polymerase mu)
- SMYD5 (SMYD family member 5)
- CLSPN (claspin)
- POMZP3 (POM121 and ZP3 fusion)
- PYGB (glycogen phosphorylase B)
- ATG9A (autophagy related 9A)
- ANKRD13C-DT (ANKRD13C divergent transcript)
- MICOS10P1 (MICOS10 pseudogene 1)
